MGS1059 Murine C2C12 myotube 48h diff v 0h diff GSE16992
Mus musculus, Enrichr library SysMyo Muscle Gene Sets

Study: GSE16992
Set type: genes differentially expressed in disease samples or models against controls
Resource: http://sys-myo.rhcloud.com/

Up-regulated or higher (142):
2310043M15Rik, Aamdc, Ablim3, Acsl6, Actn2, Actn3, Adss1, Afap1l1, Aif1l, Alg3, Alpk2, Ankrd2, Apobec2, Arl6ip5, Art1, Baiap2l1, Bcl6, Bop1, Cacna1s, Cacnb1, Casq1, Cav3, Cavin4, Ccdc124, Cdipt,
Chrnd, Ckm, Col1a1, Coq8a, Cox6a2, Cox8b, Crym, Ctxn3, Cyb5r1, Dbndd1, Dhrs7c, Dlgap4, Dus2, Ebp, Eda2r, Egln3, Ei24, Endod1, Eno3, Fads3, Fam167a, Fgfbp1, Foxs1, Fst, Fxyd6,
G0s2, Gadd45b, Gpt2, Grtp1, H2bc4, Hbegf, Herpud1, Hes6, Hoxa1, Hspb2, Htr2b, Iars1, Inppl1, Ip6k3, Itgb1bp2, Kcnk13, Klf5, Klhl30, Lmod2, Marchf11, Mars1, Mb, Mboat2, Mcrip2, Mgll,
Mief2, Mllt11, Mmachc, Mospd1, Musk, Mybbp1a, Myh4, Myh7, Myhas, Myl2, Myl4, Mylk4, Myoz2, Ndrg4, Noct, Pacsin3, Patj, Pde2a, Pfkm, Plaat3, Pmepa1, Polr2f, Pradc1, Prkag3, Psmc4,
Psph, Ptgds, Ptprf, Pvalb, Rab40b, Rap1gap2, Rccd1, Reep1, Rhobtb2, Rnf11, Rps19bp1, Rrad, Sap30, Scrib, Scx, Sec13, Sh3bgr, Shisa2, Smox, Smyd1, Sohlh2, Stk17b, Suox, Tbc1d8, Tbx15,
Tcap, Tceal7, Tfrc, Tmem38a, Tmem62, Tnfrsf12a, Tpm2, Traf4, Trim63, Tssc4, Ttc9, Ube2g2, Unc45b, Vac14, Vasp, Yrdc, Zdhhc16
